Increased resistance to  suppression of T-cell proliferation in Primary T-cells, Cyclosporin A 50.0 nM
Homo sapiens, BioGRID ORCS

KO of the hit genes results in increased proliferation of T-cells even in the presence of suppressive conditions (cyclosporine)

Cells: Primary T-cells (T cell)
Setup: Drug Exposure, 17 Days, Cyclosporin A 50.0 nM
Phenotype: cell proliferation
Library: Brunello (human) (CRISPRn, knockout, Cas9)
Format: Pool, positive selection
Genes scored: 14790
Analysis: Z-score based on MAGECK score
Hit criterion: Score.1 (ZLFC) > 1.54
Study: Carnevale J (2022), PMID 36002574

Hits (927):
PPP2R5D, NR2F6, TMEM222, ACTR5, RBMY1F, GTF2H2, DGKA, YJU2B, CDKN1B, ICAM5, HECW1, ACSL1, ZFYVE16, QRICH2, CBLB, ZNF623, DHTKD1, SMARCD3, OR6K2, SPDYC, USP46, ZNF549, SGPP1, GPR174, SLCO1C1,
FAM177A1, ST6GAL1, NDUFAF7, MAK, MEX3B, ERVFRD-1, HOXA10, NAXD, ZMAT3, GSTA1, TSPAN19, MIA2, C16orf82, ZNF557, NHSL2, SNRNP70, MKNK1, OCM, ZBTB24, PTPN23, SELENOW, MON1A, CILK1, CCDC14, KCNIP2,
PPP1CC, TSBP1, KLRD1, TNFSF13, PTGER4, ZNF283, ATP6V1A, TMPRSS11F, BRWD3, IKZF3, UBASH3B, SMARCB1, TBR1, TRIM11, DEMA1, SF3B2, GNAT1, METRNL, SEL1L3, CLRN1, CANT1, KRTAP4-4, LINC02843, MISO1, SLC7A6,
FGF12, ADPRS, CHRNA2, ENKUR, SLC47A1, CNTNAP3, CCPG1, GTSCR1, SELE, GUCA1A, ZNF20, PIGM, CDC37L1, PPARG, VPS28, AIG1, MAF, DEFB105A, CLRN2, ANKFY1, MBIP, TMEM87B, GLRX2, TRAPPC1, ANKS3,
PI4KA, F13A1, ZNF217, KIF12, ZNF235, ENOX1, SLC31A2, CIMIP2A, RNF10, GPC5, PCGF1, ZNF707, SCN3B, ASCL2, LORICRIN, MFSD11, C7, WNT10B, PRAMEF8, FRG2B, DDX39B, KLHDC9, ANO8, BTBD7, TSPAN14,
TAS2R19, C17orf67, MRPL17, KIAA1210, PCDHGA5, RNF167, GTSF1, CD14, ZNF669, BCO2, P2RX2, IGFBP2, ONECUT2, CHFR, TRIM39, RNF17, PRRC1, CYC1, SOX15, UBASH3A, ZXDA, MRPL35, OR51Q1, COXFA4, CXCR2,
TENT2, SPSB1, FAM227B, ABCC8, TBC1D3G, GAGE2D, ENDOG, CFAP20DC, SAMD5, CRMP1, CD93, CARTPT, C2orf15, PON3, PCDHGA10, GTF2A2, ZNF285CP, TAF7L, TRIM5, CADM2, CCNDBP1, CNTNAP1, MUC6, PRPH2, PCDHGA12,
PTPN14, PPWD1, CXXC4, GUCA2A, NUP42, CYRIB, LRTM2, MRPL12, RND1, CFDP1, SP7, CWC27, FIBIN, LY6G5B, IGHMBP2, DBN1, SPPL2B, FZD9, GARIN2, GJB7, CRYAA, ZNF695, CHST7, PPP2CA, CD5,
PLEKHG4B, FTMT, ZNF100, XKR3, CST1, MACROH2A2, ARHGAP33, GPR85, TGS1, RTL9, SLC22A8, TMBIM6, TRIM28, NDUFB11, ITGA4, OR6C3, COL15A1, SLC9A3, CYP19A1, RHO, SLC30A10, ACVRL1, SSTR1, HAPSTR2, TMED7,
KAZALD1, TIMM50, PIM2, ADCYAP1R1, SLC66A3, SMIM2, GLI3, NNT, POP5, CFAP52, OTUB1, SESN1, SLC22A2, ALOX15B, FRMD8, LSM4, TMC8, OTUD7A, SAXO6, SLC25A4, WNT8A, LIFR, GABRG3, SNX31, CEP164,
ZNRF2, ODF2L, PRR25, BTN1A1, TGFBR1, DNAAF19, TRIB2, ADORA2B, KCNJ1, PCNP, ANKRD36B, SESN3, HIC2, UNC45B, TRMT61B, PTRHD1, ALAS1, CARMIL2, SERPINA1, TAGLN3, MED16, C14orf132, PCLAF, HEBP2, C1QL1,
PNO1, SLC22A23, PRPS2, ASL, CRIM1, CNTNAP2, SORL1, PEDS1-UBE2V1, MORC3, ATP5F1C, SLC5A6, SFRP1, IL34, SUB1, RPS6, GLRA2, CACNB4, DGUOK, POLL, SLF2, GPHN, CHD5, TNS2, PRR16, LRRC3,
DPYSL3, LCT, RPS27L, NTPCR, HIVEP2, FMO1, CENPI, CHORDC1, HDAC3, DEPDC5, ZBTB38, TMEM45B, LEFTY2, RBBP8, RNF123, KERA, CLPB, MAGEA5P, FBXO43, MAP2K5, SLC6A5, SLC35F6, COL4A5, OR2T35, SETBP1,
FOXE1, GABRB2, DUS2, TREX1, EYS, TMEM230, UQCC2, ENGASE, PRKAB2, UQCC4, GNE, PSMC1, CCDC88A, MROH7, ILF3, OR2D2, HIBADH, ACTN2, SETD6, ELAVL4, ESRP2, ZNF14, NDUFV2, ATP5PB, DLGAP4,
SPATA31A5, PKD2L1, TOPAZ1, MYH4, SNAP29, CEP83, ME1, KRT12, AIFM2, SURF2, MAJIN, IGSF21, ADAMTS12, LIMS2, 10638, FKBP10, HTR3C, CPSF7, HDAC2, TCN1, MECP2, MRPL50, CATSPER4, ODAD4, S1PR4,
PTGR2, DAZAP1, PTGES3L-AARSD1, SIKE1, FHIP1B, PLXNA4, DYNC1I2, PRAMEF6, RXRG, SLC46A1, KIF20A, PIP4K2C, PRLR, ETV3, IL10RB, ADGB, HEG1, NEK6, TSPAN1, ZBTB7A, TIGD6, TSLIG2, KDM4B, KRT24, TRIM3,
ARHGAP30, TNFRSF1A, DNAI3, NPAP1L, UGT1A6, MOCS3, RIMS1, BABAM2, FJX1, DDX3Y, USP17L1, MOGAT1, KLK15, GYS2, MANEA, SMPD2, ZC3H6, CEP95, CYP4A22, VPS37A, TESC, IGBP1, CD58, SPART, TBC1D3C,
FSTL5, TMEM235, IFNA8, WFDC2, KRT80, LINC03124, CKMT2, SLC39A1, FAM90A1, ARHGAP45, LIPN, OR4D9, TRIM52, IDH3G, PIK3CG, ANKRD17, PFDN5, ZDBF2, SERINC3, COPS6, CKAP2, WDR43, C6orf132, C8orf74, PCDHB11,
LCN15, POLR1A, TSSK3, TSPAN11, DMAP1, CDK2AP2, GAL3ST1, TUSC3, LLPH, TRIT1, MORN3, HOXD1, ADGRG6, LAS1L, DDHD1, TFG, KLRK1, TRAF7, RNGTT, WNT2B, TRIM31, RBM46, AP3M1, SYT11, PFN1,
TAFAZZIN, UNC5A, CAV2, IFT20, CLLU1-AS1, TAX1BP3, MAP2K2, ZNF700, TAFA3, ZNF671, ZFAND5, CEP128, RSPO2, SYTL3, VDAC1, TRIM37, NAGS, ATP13A5, YIPF4, DNAJA2, SERPINE1, USP16, RASA2, PACRG, ANXA8L1,
IWS1, AKAP3, TIMM10, CMTM7, SCRN3, ZNF559, TLCD3B, POLR3G, SAMM50, ELOB, ZNF664, UCHL3, LRR1, RPS6KA2, MAP3K4, STYK1, MEFV, E2F1, POU1F1, AFTPH, ACVR2B, RPL27A, GSG1, APBB1, ZNF780A,
IL12RB2, MPHOSPH10P1, SLN, C4orf17, ATP2A2, SLC17A8, ARMCX2, RBM14, OR52E4, TBX20, MPHOSPH10, LINC02751, KRT34, FNIP1, C1D, NRG1, TM7SF3, AADAT, TMEM161A, ADAMTS3, FGF17, CDC16, WIZ, TNFAIP3, PRRC2C,
RIC8B, MRPL14, CCDC27, ADRB3, PLAUR, ARHGEF15, PICALM, CXCL10, PIKFYVE, GRB14, TBC1D22A, MPHOSPH6, MRM3, PKIB, H3C3, MRPL19, PRR4, SMIM13, PLAAT5, HIVEP3, HPS4, PEX11G, FAM187B, ZNF75D, CDADC1,
KCNK1, GALNT7, SETD4, CD207, LSMEM2, SCG5, ZNF32, PI4K2B, MRPL51, SHLD1, FLAD1, PRKAG2, OR5B21, ID1, UBE3D, VCPKMT, PANX3, OR5M3, YIPF5, CEACAM21, CHSY1, ATP5MC2, HSBP1, SLC24A1, ACSM4,
RGS21, B4GALT7, TNFRSF11B, GOLGA3, TRIO, ST3GAL2, SLCO4C1, LRRC74B, DEFB125, SC5D, TPSB2, TGM4, MNT, PPP1R12B, LDHAL6A, RELL1, FBXL17, CEACAM16, DAZ1, KDM6B, HLTF, HTR1E, ZNF222, TMEM169, TRNAU1AP,
CRELD1, LTA, TUT1, RIOK3, DPEP1, LDAF1, LGALS8, TAAR6, PRKAG3, CEP63, ZMYM1, EEF2K, GPR32, SERINC1, SLC6A11, TVP23A, LIPF, KPNA4, ZNF490, SMCHD1, KDM4A, PHPT1, CARD19, MORN1, PRSS1,
ST3GAL4, THUMPD1, NIPSNAP2, DMRTC1, HHATL, CCDC87, SPSB2, RNF112, FBXO11, C6orf118, ZC3H3, DMXL1, CDC42BPA, ZNF831, ZNF79, PP2D1, BMP8B, SNX7, HERC2, CDK5RAP3, GREB1L, CA7, ATCAY, LRP2, MAPKAPK5,
SOCS1, XAGE2, PRR23E, SIPA1, CTSC, NUSAP1, OTP, DMKN, AP3M2, RAD23B, RUSC1-AS1, CEP85, BMI1, TAOK3, ICE1, NIPAL3, RNF187, CELSR3, RAB36, TNNI1, TACR1, PRG2, H2AC4, WASF2, EDEM2,
IL2RA, DZIP3, ZNF572, CT55, MRPL28, DSEL, LINC02876, APPBP2, IKBKE, NCOA1, DMGDH, C1orf185, EMX1, PPM1G, LSM1, ELOVL3, NCKAP1L, PDZD7, DOLPP1, COL25A1, LRRC34, ADAMTSL2, OR2V2, ADPRHL1, SEC14L3,
CEP162, OR13J1, KDM6A, PKHD1, DNMT3A, CPNE8, TOB1, ZNF768, GABRA2, ZMPSTE24, DLG1, BPIFB6, ARHGAP32, CDA, GNAS, TTC21B, SPEF2, LRIT1, RIBC2, CETN1, MEF2D, UBXN8, ACAD10, MYO1C, FAAH,
TAS2R8, ECEL1, KLHDC8A, CXorf49, RASIP1, SLC35F3, SEPHS1, ZNF354A, XBP1, PLK4, THAP9, WTIP, ARL5C, CENPU, RGS14, CUBN, CLIC3, SMG1, SVOPL, ZSCAN31, GAL3ST2, KRT222, ZFPL1, CCDC181, TNFAIP8L2-SCNM1,
NFIX, SERPINA5, KCTD14, SERTM1, ITGB6, GFPT2, PTTG2, CRTC2, XAGE5, ADD3, CA14, POLDIP3, PHRF1, RPS27A, ACE, SHROOM4, LMCD1, TRNT1, TEX19, SPRR2E, GTPBP10, CTAGE4, PIP5K1A, H3C12, RFTN1,
CCDC73, CIITA, DEFB4B, TAS2R50, PDCL, SNRPB2, UQCC1, RHOA, OLFML1, BSDC1, ATR, NT5C1B, SALL4, HTR3E, HES3, EBI3, PABPC1, GIPC3, KLHL14, RANBP6, BCAT1, DGKG, PRL, GOLGA7, CDH12,
ATP7A, H2AC25, ACADM, GNAT3, POSTN, OR1I1, ITIH5, NonTarget.CTRL107, CDC73, ARF3, ZNF436, PMEL, PDE4DIP, ITPKC, NLRP5, NEUROG3, DNAJB5, ZNF606, NCOA4, AGO1, KRT15, LCE3B, ZNF74, TAS1R1, CTSG,
CASP2, DDX4, TNFAIP2, DNM2, FKBP15, ZNF816-ZNF321P, ELFN1, DNAH6, ADCY6, WWOX, FRS2, LRP11, PRAMEF20, SH2D4A, DMAC2, CEP250, VKORC1L1, ABHD12, RXFP2, PPP1R10, MRPL52, WASHC2A, SLC5A3, LOC100134391, UNC13C,
PPIAL4C, THOC3, PKP3, GJA8, GLOD4, ZNF233, RACK1, UIMC1, IFNGR1, CT45A5, OCRL, TMTC4, ORC6, DLGAP5, ISCA1, SLC12A2, CLN5, TSSK4, REM1, CIRBP, TEDDM1, RCC1, TPT1, ZRANB2, GULP1,
RIT2, FAIM, ACTR2, TMPRSS12, ATP5MGL, KANSL2, UTRN, EHBP1L1, FBP1, OR10K2, OR51G1, SPDYE6, COQ9, DGCR6L, KCNA1, SMIM43, GOLIM4, IQCH, RELT, ZNF431, MRPL11, GTSE1, SPATA25, DDAH2, DYNLRB2,
RAMAC, ATP4B
